Lmna KO mouse GSE5304 sample 1203
Mus musculus, Enrichr library Gene Perturbations from GEO

Study: GSE5304
Set type: genes differentially expressed after knockdown, knockout, mutation or overexpression of the named gene
Resource: http://www.ncbi.nlm.nih.gov/geo/

Up-regulated or higher (256):
Lyz2, Gm16374, Prnp, Gabarap, Rps26, Dbi, Gpi1, Ptms, Casq2, Thbs4, Eif5a, Hspb1, Eef1a1, Chac1, Esd, Tnni1, Postn, Ddb1, Rps23, Rplp1, Capns1, Samm50, Acadm, Mrfap1, Chchd10,
Slc20a2, Rps6-ps4, Mgp, Mt2, Gm13889, Mmp2, Akr1a1, Bex1, Mt1, Psmd14, Ahnak, Tacc2, Igf2, MARC2, Tpi1, Nfkbia, Smtnl1, Tmbim1, Psmd8, Psenen, Actn2, Cmbl, Gm2710, Hsp90ab1, Chchd2l2,
Rpl38, Tecr, Oaz1-ps, Col6a3, Cyb5r1, Lmcd1, Rpl23, Bag3, Tnfrsf12a, Ifngr1, Psmd4, Tppp3, Gstp1, Lgals3, Itga7, Psmc2, Ndufs2, Fn1, Rpl11, Mknk2, Calr, Ca3, Reep5, Myh8, Map7d1,
H19, Hspb8, Flnc, Clic4, Gm5526, Sln, Mustn1, Rps3a1, Cd74, Cst3, Prpf8, Eif4a2, Msrb1, Eif3b, Bud31, Hdgf, Psmd11, Naca, Rgcc, Eln, Col4a1, Mylpf, S100a4, Mfap5, Prpf19,
Hectd1, Atp2a1, Tuba1b, Ndrg2, Cdkn1a, Kxd1, Nop10, Tmem38b, Hspb2, Pbxip1, Aamp, Des, Psmc3, Ifitm3, Cited2, Cd24a, Tuba1a, Polr2l, Hspa1b, Txn1, Myl12a, Eef1a2, Ubc, Stmp1, Cox8b,
Glul, Uqcrc1, Actr2, Rpsa, Snrpb, Hspb7, Gm12481, Arl6ip5, Acta1, Timm10, Pdk4, Fstl1, Uchl1, Chrna1, Myl4, Gapdh, Gpx4, Ddit4l, Zfp526, Vcp, Mbnl1, E430024C06RIK, Gng11, Aldoa, C1qa,
H2bc13, Timp1, Pnpla2, Serpinb6a, Amfr, Cavin4, Anxa5, Rnh1, Ephx1, Cryab, Twf2, Gm11702, Fhl1, Cdkn1c, Tpm1, Phyh, Rpl9, Hspa1a, Tsc22d1, Nfe2l1, Cyb5r3, Popdc3, Coxfa4, Crip2, Ppia,
Inpp5j, Xirp1, Ndufa9, Gpx1, Pebp1, Map1lc3a, Myf6, Slc25a5, Odc1, Psmb6, Bgn, Hexa, Ctsd, Rab15, Pfn1, Psmd2, Rplp2, Gm8225, Pomp, Acot9, Calu, Tmbim6, Acot10, Lgals1, Stard10,
3930401B19Rik, Lamp1, Psmb5, Ankrd1, Gas6, Ubxn1, Hcfc1r1, BC094435, Tspan9, Eno3, Ccn2, Got2, S100a6, H4c3, Hspa5, Hmgb1, Ppp2r1a, Psmb4, Eif3e, Rps18-ps6, Rpl19, Rps3, Dynll2, Cfd, Neat1,
Cox19, Sat1, Phlda3, Dync1h1, S100a13, Csrp3, Atp5mc3, Arpc2, Map2k3, Vdac2, Atp5f1b, Rpl3, Hsp90aa1, Ndufb11, Mylk2, Myo18a, Gdpd3, Ckm, Uqcr11, Ywhae, Tbc1d10b, Acadvl, Ipo7, Sqstm1, Rps21,
Nsfl1c, P4hb, Eef2, Rpl41, Atosb, Get3

Down-regulated or lower (344):
2310061I04Rik, Abca8a, Abcd3, Aco2, Acot13, Acta2, Actg1, Actn3, Acyp2, Adk, Adss1, Agl, Aimp2, Aldh6a1, Amd1, Anapc5, Ank, Ank1, Apobec2, Arfgap2, Arl3, Art3, Asb10, Asb5, Asph,
Atp1b1, Atp1b2, Atp2a2, Atp5f1c, Atp5mc1, Atp5me, Atp5mf, Atp5mk, Atp5pb, Atp5pd, Atp5pf, Atp8a1, Bsg, Btbd1, C1qbp, Calm1, Calm2, Cap2, Capn3, Capza2, Casq1, Cav1, Cavin2, Ccng1, Cep20,
Chad, Chchd1, Chchd3, Cib2, Cmya5, Coa5, Col12a1, Col1a1, Col1a2, Copa, Coq9, Cox4i1, Cox5a, Cox6a2, Cox7a1, Cox7a2, Csde1, Ctdsp1, Cyc1, Cystm1, Dbp, Dennd4b, Dnajb5, Dnajc15, Drap1,
DUSP13, Dvl1, Dynll1, Dynlt1a, Eci1, Egr1, Eif1, Eif2s2, Eif3f, Eif4g2, Ero1a, Fdx1, Fermt2, Fh1, Fitm1, Fxyd1, Fyco1, Gatd3a, Ghitm, Ghr, Cycs, Gm12191, Gm13430, GM19420, Gm19579,
Gm2606, Gm3150, Gm6788, Gng5, Got1, Gpcpd1, Gstm5, Gyg1, H1f0, Hacd1, Hadh, Hbb-b1, Herpud1, Hhatl, Hipk3, Hmgn2-ps1, Hmox2, Hrc, Iars1, Idh2, Idh3a, Iftap, Immp1l, Irs1, Isca1,
Itm2a, Itm2b, Jph2, Jtb, Kera, Kif1c, Ktn1, Laptm4a, Laptm4b, Ldb3, Limch1, LOC100044627, LOC100503721, LOC630855, Lpl, Macrod1, Mapk12, Marchf6, Mb, Mdh1, Mdh2, Mef2c, Mettl22, Mlf1, Morf4l2,
Mpc1, Mpc2, Pfn2, Mpz, Mrpl23, Mrpl27, Mrpl30, Mrpl42, Mtfp1, Myh2, Myh7, Myl1, Myl2, Myl3, Myl9, Myom1, Myom2, Myot, Ndufa12, Ndufa13, Ndufa3, Ndufa8, Ndufab1, Ndufb10, Ndufb2,
Ndufb4, Ndufb5, Ndufb8, Ndufc1, Ndufc2, Ndufs6, Ndufs8, Ndufv2, Ndufv3, Nnt, Nptn, Nr1d2, Nr4a1, Nrep, Nudt3, Oat, Oxct1, Pabpc4, Padi2, Paip2, Park7, Pcca, Pdcd5, Pde4dip, Pdha1,
Pdhb, Pdk2, Pgam2, Phka1, Phkb, Phkg1, Phpt1, Pigp, Pink1, Pip4p2, Pkdcc, Pkia, Plac9, Plin4, Ppp1r14c, Ppp3cb, Mbp, Ptp4a2, Pvalb, Pxmp2, Pmp22, Pygm, Qdpr, RAB1, Rab5if, Rab7,
Rac1, Ramp1, Rangrf, Rbm3, Rbm38, Rcsd1, Rdx, Rexo2, Rgs5, Rheb, Rhoq, Rnf115, Rpl10, Rpl14, Rpl17-ps10, Rpl22l1, Rpl28, Rpl31-ps12, Rpl31-ps17, Rpl36al, Rpl39, Rpl4, Rpl5, Rpl8, Rplp0,
Rps10, Rps12, Rps14, Rps15a, Rps16-ps2, Rps24, Rps27rt, Rps5, Rps6ka2, Rsu1, Rtn2, Rtn4, Ryr1, Scd1, Schip1, Sdhb, Sdhc, Sec61g, Sel1l3, Selenop, Selenow, Serpinf1, Sgk1, Sh3glb1, Slc16a3,
Slc25a22, Slc25a4, Slc2a4, Slc37a4, Smarcd3, Smim10l1, Smpx, Smr2, Smyd2, Snrnp27, Snrpn, Xdh, Spop, Srsf5, Stard7, Stt3b, Suclg1, Sumo2, Svil, Swi5, Syngr2, Synpo2, Sypl1, Sypl2, Tcap,
Tfg, Tfrc, Timm23, Timm44, Tma7, Tmco1, Tmem126a, Tmem38a, Tmod4, Tmsb4x, Tnks2, Tnnc1, Tnnt1, Tnnt3, Tob1, Tpm2, Tpm4, Trappc2, Trdn, Trim54, Trp53inp2, Ttn, Tuba4a, Tuba8, Txlnb,
Txnip, Ubac1, Ubald2, Ube2b, Ube2d1, Ube2e1, Ube2g1, Ubr3, Ubxn2a, Ugp2, Uqcrb, Vapa, Vbp1, Vdac3, Wwp1, Yipf7, Zbtb18, Zfand5
